# CPC014 PHH 24H-BRD-K40300908-10.0

Organism: Homo sapiens
Source: Enrichr library LINCS L1000 Chem Pert
Set type: genes differentially expressed after treatment with a drug or compound
Resource: https://clue.io/

Up-regulated or higher (33):
- OGFRL1 (opioid growth factor receptor like 1)
- CCDC92 (coiled-coil domain containing 92)
- AMDHD2 (amidohydrolase domain containing 2)
- DNPH1 (2'-deoxynucleoside 5'-phosphate N-hydrolase 1)
- OAT (ornithine aminotransferase)
- KNOP1 (lysine rich nucleolar protein 1)
- ZSCAN16 (zinc finger and SCAN domain containing 16)
- ECEL1 (endothelin converting enzyme like 1)
- F7 (coagulation factor VII)
- CDK10 (cyclin dependent kinase 10)
- DPY19L2P2 (DPY19L2 pseudogene 2)
- ITIH4 (inter-alpha-trypsin inhibitor heavy chain 4)
- ZSCAN12 (zinc finger and SCAN domain containing 12)
- IFNGR1 (interferon gamma receptor 1)
- ZRSR2 (zinc finger CCCH-type, RNA binding motif and serine/arginine rich 2)
- ULK2 (unc-51 like autophagy activating kinase 2)
- ZZEF1 (zinc finger ZZ-type and EF-hand domain containing 1)
- NUDT21 (nudix hydrolase 21)
- CEP97 (centrosomal protein 97)
- ZYX (zyxin)
- CYP3A7 (cytochrome P450 family 3 subfamily A member 7)
- ARHGAP26 (Rho GTPase activating protein 26)
- LOX (lysyl oxidase)
- ADAP2 (ArfGAP with dual PH domains 2)
- PYGO1 (pygopus family PHD finger 1)
- ANKRA2 (ankyrin repeat family A member 2)
- ZNF93 (zinc finger protein 93)
- BMP3 (bone morphogenetic protein 3)
- AAK1 (AP2 associated kinase 1)
- NEU2 (neuraminidase 2)
- ZNHIT1 (zinc finger HIT-type containing 1)
- NRF1 (nuclear respiratory factor 1)
- GET3 (guided entry of tail-anchored proteins factor 3, ATPase)

Down-regulated or lower (63):
- CYP3A43 (cytochrome P450 family 3 subfamily A member 43)
- TMEM230 (transmembrane protein 230)
- DEGS1 (delta 4-desaturase, sphingolipid 1)
- PPP1R14B (protein phosphatase 1 regulatory inhibitor subunit 14B)
- PKLR (pyruvate kinase L/R)
- DUSP3 (dual specificity phosphatase 3)
- ZNF329 (zinc finger protein 329)
- HMGCR (3-hydroxy-3-methylglutaryl-CoA reductase)
- SMARCA4 (SWI/SNF related BAF chromatin remodeling complex subunit ATPase 4)
- LMTK1 (lemur tail kinase 1)
- CDKN2AIP (CDKN2A interacting protein)
- YKT6 (YKT6 vesicular SNARE protein)
- MAB21L1 (mab-21 like 1)
- CNGB1 (cyclic nucleotide gated channel subunit beta 1)
- EVL (Enah/Vasp-like)
- HLA-DRA (major histocompatibility complex, class II, DR alpha)
- CD163 (CD163 molecule)
- APOC4 (apolipoprotein C4)
- IDH2 (isocitrate dehydrogenase (NADP(+)) 2)
- ADAM22 (ADAM metallopeptidase domain 22)
- ASGR2 (asialoglycoprotein receptor 2)
- CLSTN1 (calsyntenin 1)
- SMYD3 (SET and MYND domain containing 3)
- CELSR1 (cadherin EGF LAG seven-pass G-type receptor 1)
- CHI3L1 (chitinase 3 like 1)
- OPLAH (5-oxoprolinase, ATP-hydrolysing)
- FGF14 (fibroblast growth factor 14)
- CCDC25 (coiled-coil domain containing 25)
- RAI14 (retinoic acid induced 14)
- STAT5B (signal transducer and activator of transcription 5B)
- TICAM1 (TIR domain containing adaptor molecule 1)
- L1CAM (L1 cell adhesion molecule)
- TMCO1 (transmembrane and coiled-coil domains 1)
- ADAM3A (ADAM metallopeptidase domain 3A (pseudogene))
- ABCD3 (ATP binding cassette subfamily D member 3)
- NPEPL1 (aminopeptidase like 1)
- DDX19A (DEAD-box helicase 19A)
- ATP2B2 (ATPase plasma membrane Ca2+ transporting 2)
- MRPS16 (mitochondrial ribosomal protein S16)
- DNM1 (dynamin 1)
- CIAO3 (cytosolic iron-sulfur assembly component 3)
- STUB1 (STIP1 homology and U-box containing protein 1)
- AKAP17A (A-kinase anchoring protein 17A)
- ACO1 (aconitase 1)
- CETN3 (centrin 3)
- CASP2 (caspase 2)
- DLK2 (delta like non-canonical Notch ligand 2)
- ATXN7L1 (ataxin 7 like 1)
- OTUB1 (OTU deubiquitinase, ubiquitin aldehyde binding 1)
- EML3 (EMAP like 3)
- ENPP1 (ectonucleotide pyrophosphatase/phosphodiesterase 1)
- TBXA2R (thromboxane A2 receptor)
- AOX1 (aldehyde oxidase 1)
- FGFR2 (fibroblast growth factor receptor 2)
- CCL17 (C-C motif chemokine ligand 17)
- ZMIZ1 (zinc finger MIZ-type containing 1)
- CDC14B (cell division cycle 14B)
- APMAP (adipocyte plasma membrane associated protein)
- REEP4 (receptor accessory protein 4)
- ADCY9 (adenylate cyclase 9)
- LMF2 (lipase maturation factor 2)
- CPLANE1 (ciliogenesis and planar polarity effector complex subunit 1)
- GAR1 (GAR1 ribonucleoprotein)
